# CPC013 PC3 6H-s1367-10.0

Organism: Homo sapiens
Source: Enrichr library LINCS L1000 Chem Pert
Set type: genes differentially expressed after treatment with a drug or compound
Resource: https://clue.io/

Up-regulated or higher (28):
AAK1, APOC4, APOF, ARHGAP26, ARL6IP4, ASGR2, ATP6V0E1, CCKBR, CLCNKB, CTRL, DAP, DNTTIP2, EIF4B, GAPDH, GOLGA1, IL15, KHDRBS1, LOX, LSM14A, MAPKBP1, MARS1, NPAS1, NR2E3, NRG1, PAGR1,
PVALB, PVR, TUBB6

Down-regulated or lower (16):
FAM53B, GDI2, ASRGL1, PPIG, IGHM, MELK, ADM, ZNF586, CRYZ, BBS4, RFX5, CROCC, SOX11, ALDH3A2, ARHGAP25, HSPH1
